Set: CRCGN013_HEPG2_24H:L23
Species: Homo sapiens
Database: Harmonizome dataset Carcinogenome Chemical Perturbation Carcinogenicity Signatures
Description: 2-methyl-1-nitroanthraquinone 1.26 um perturbation at 24 h in HEPG2 (Carcinogenome)
Set type: small molecule perturbation
Association: gene-small molecule perturbation associations by differential expression of gene following small molecule perturbation
Measurement: gene expression by L1000 assay

Increased expression (63):
CDPF1, CNPY3, TIMP2, ASCC3, MYLK, SSBP2, INPP1, RRS1, TUBB6, DDB2, KIFBP, TIAM1, MICALL1, GPC1, MVP, NOTCH1, PPARG, FOSL1, BLCAP, LCN2, LRP10, TATDN2, SQOR, EPHB2, HLA-DMA,
BZW2, CXCR4, ACOT9, RALB, DYNC1I2, DYNLT3, LAP3, EPHA2, XPC, DSG2, TRIB1, UBQLN2, TOMM34, TGFBI, MINDY1, TWF2, DUSP6, POLD4, DUSP14, NPDC1, CHAC1, ABCC5, GLRX, DNAJB2, ADGRG1,
CYCS, ABHD4, MKLN1, SMAD3, IER3, MAP7D1, IL4R, FAT1, VAT1, MACF1, PRKCD, ITGAV, FRMD4B

Decreased expression (82):
- ISOC1 (isochorismatase domain containing 1)
- FGFR4 (fibroblast growth factor receptor 4)
- ST6GALNAC2 (ST6 N-acetylgalactosaminide alpha-2,6-sialyltransferase 2)
- NUP85 (nucleoporin 85)
- UGDH (UDP-glucose 6-dehydrogenase)
- SLC5A6 (solute carrier family 5 member 6)
- ALDOC (aldolase, fructose-bisphosphate C)
- HMGCS1 (3-hydroxy-3-methylglutaryl-CoA synthase 1)
- PLEKHJ1 (pleckstrin homology domain containing J1)
- CEBPA (CCAAT enhancer binding protein alpha)
- HMGCR (3-hydroxy-3-methylglutaryl-CoA reductase)
- CNDP2 (carnosine dipeptidase 2)
- PCK2 (phosphoenolpyruvate carboxykinase 2, mitochondrial)
- C2CD5 (C2 calcium dependent domain containing 5)
- PKIG (cAMP-dependent protein kinase inhibitor gamma)
- FDFT1 (farnesyl-diphosphate farnesyltransferase 1)
- TCTN1 (tectonic family member 1)
- SOAT2 (sterol O-acyltransferase 2)
- RFC2 (replication factor C subunit 2)
- HERPUD1 (homocysteine inducible ER protein with ubiquitin like domain 1)
- PECR (peroxisomal trans-2-enoyl-CoA reductase)
- PGM1 (phosphoglucomutase 1)
- DNAJA3 (DnaJ heat shock protein family (Hsp40) member A3)
- LDHD (lactate dehydrogenase D)
- ICAM3 (intercellular adhesion molecule 3)
- PYCR1 (pyrroline-5-carboxylate reductase 1)
- NIPSNAP1 (nipsnap homolog 1)
- KIF14 (kinesin family member 14)
- RGS2 (regulator of G protein signaling 2)
- SUV39H1 (SUV39H1 histone lysine methyltransferase)
- HMG20B (high mobility group 20B)
- PCNA (proliferating cell nuclear antigen)
- PDXDC1 (pyridoxal dependent decarboxylase domain containing 1)
- PSMG1 (proteasome assembly chaperone 1)
- LOC124907782 (dual specificity protein phosphatase 22)
- BLMH (bleomycin hydrolase)
- TARBP1 (tRNA guanosine 2 -O-methyltransferase TARBP1)
- HADH (hydroxyacyl-CoA dehydrogenase)
- PHGDH (phosphoglycerate dehydrogenase)
- STMN1 (stathmin 1)
- MSMO1 (methylsterol monooxygenase 1)
- REEP5 (receptor accessory protein 5)
- STUB1 (STIP1 homology and U-box containing protein 1)
- TRIB3 (tribbles pseudokinase 3)
- TCERG1 (transcription elongation regulator 1)
- PLK1 (polo like kinase 1)
- SULT2A1 (sulfotransferase family 2A member 1)
- AZGP1 (alpha-2-glycoprotein 1, zinc-binding)
- USP6NL (USP6 N-terminal like)
- CCNA2 (cyclin A2)
- NT5DC2 (5'-nucleotidase domain containing 2)
- KCTD2 (potassium channel tetramerization domain containing 2)
- GDPD5 (glycerophosphodiester phosphodiesterase domain containing 5)
- BNIP3 (BCL2 interacting protein 3)
- PSRC1 (proline and serine rich coiled-coil 1)
- TK1 (thymidine kinase 1)
- CCNB2 (cyclin B2)
- AURKB (aurora kinase B)
- TNFRSF21 (TNF receptor superfamily member 21)
- DDIT4 (DNA damage inducible transcript 4)
- NOL11 (nucleolar protein 11)
- MVD (mevalonate diphosphate decarboxylase)
- NR2F6 (nuclear receptor subfamily 2 group F member 6)
- ERCC6L (ERCC excision repair 6 like DNA helicase)
- POLR3G (RNA polymerase III subunit G)
- DCP2 (decapping mRNA 2)
- DCXR (dicarbonyl and L-xylulose reductase)
- IREB2 (iron responsive element binding protein 2)
- TLE1 (TLE family member 1, transcriptional corepressor)
- GPALPP1 (GPALPP motifs containing 1)
- LLGL2 (LLGL scribble cell polarity complex component 2)
- CBR1 (carbonyl reductase 1)
- PGRMC1 (progesterone receptor membrane component 1)
- AK4 (adenylate kinase 4)
- VIPR1 (vasoactive intestinal peptide receptor 1)
- BABAM1 (BRISC and BRCA1 A complex member 1)
- PAPSS2 (3'-phosphoadenosine 5'-phosphosulfate synthase 2)
- CDC20 (cell division cycle 20)
- CASP7 (caspase 7)
- POLE2 (DNA polymerase epsilon 2, accessory subunit)
- HAAO (3-hydroxyanthranilate 3,4-dioxygenase)
- PPID (peptidylprolyl isomerase D)
